Gene set: Msr1 KO mouse GSE3455 sample 2671
Species: Mus musculus
Database: Enrichr library Gene Perturbations from GEO
Study: GSE3455
Set type: genes differentially expressed after knockdown, knockout, mutation or overexpression of the named gene
Resource: http://www.ncbi.nlm.nih.gov/geo/

Up-regulated or higher (204):
Sat1, Cyp2f2, Ywhaz, Cyp4v3, Hey1, Il11ra3, Mup5, Selenbp1, Txn1, Acyp1, Anp32a, Cyp1a2, Snca, Vamp8, Rpl37, Entpd4, Glrx3, Bcap31, Rps16-ps2, Hbb-b1, Fth1, Hnrnpl, Wfdc2, Reg3g, Csrp1,
Cox7a2, Adh7, Perp, Ppdpf, Srp9, Uqcrh, Rps6, Arln, Rnaset2a, Cystm1, Elof1, Uqcr10, Gnas, Slc25a4, Slc66a3, Rpl41, Itm2c, Gm14743, Klk1b9, Gm15772, Acaa2, Rps3a1, Ubb, Rpl19, Igkc,
Spa17, S100a5, Pip, Rpl27a, Ndufb11, Sumo1, Tmem176a, Tst, H2ac6, H2af-ps2, Cebpb, Rraga, Rps3, Igkv6-23, S100a6, Tff2, Slc27a2, Atp5po, Acyp2, Atox1, Atp6v0e, Psma3, Uqcrq, Rpa3, Anxa8,
Csrp2, Snrpd2, Atp5f1e, Gsn, Cd24a, Gpx4, Rpl36, Atp5pf, Cnpy2, Lgals1, Ndufb8, Pnrc2, Gtf2b, Pgk1, Igkv4-59, Crip1, Ndufb3, Myl12b, Igh-VJ558, Bud31, Rpl6, Ly6a, S100a11, Cox17, Eef1a1,
Rps26, Sem1, Actb, Gnb2, Tmsb10, Rps18-ps6, Ifi27l2a, Rplp1, Gm6570, Serp1, Aqp4, Ckb, Acta2, Rps17, Rps7, Wfdc18, Tmem176b, Rpl8, Arl6, Igkv4-72, Cebpd, Cyp4b1, Dscaml1, Rplp0, Fam32a,
Pcp4l1, Ybx1, Rpl23a, Bsg, Lcn4, Mgst3, Ndufb2, Hba-a1, Adh1, Lyz2, Gsto1, Sf3b6, Pabpc1, Dpm3, Nupr1, Jchain, Cops6, Gnb1, Dstn, Calml4, Rpl13, Lgals3, Atp5if1, Timm13, Pon1,
Ier2, Aldh1a1, Tuba1a, Gm10221, Tuba1b, Ier3, Erh, Rpl21, Gng5, Crisp1, Ocel1, Fkbp8, Sec61g, Csnk1g2, Tpt1, Rps15a, Plac8, Tkt, Ndufc1, Sec61b, Anxa2, Rps27rt, Gpx2, Atp1a1, Rps23,
Ndufa7, Immp1l, Stoml2, Ostc, Ly6e, Dcn, Cox7c, Lmo7, Rps27a, Uqcr11, Inmt, Rpl34, Txnl4a, Igkv4-58, Atp5f1c, Atp5mk, Atp5mj, Cmbl, Plac9, Tuba1c, Selenof, Tspo, Rpl5, Ndufb5, Ndufa5,
Hdc, Mup4, Elob, Dynll1

Down-regulated or lower (396):
Nudcd3, Cirbp, Timp3, Srsf11, Pkia, Gap43, Hsbp1, Macf1, Hgs, Furin, Tle3, Asns, Casp3, Rad21, Degs1, Ddx17, Actg1, Rnf145, Uba2, Uba1, Fkbp1a, Rtn1, Tom1, Atp6v1g1, Mt1, Hnrnpm,
Ctbp1, Cdcp1, Tubb5, Golph3, Mrfap1, Pttg1ip, Papss2, Dcx, Marchf7, Pkm, Hmgn2-ps1, BC005537, Copa, Cmip, Ugt1a10, Cadps, Sprr2e, Selenot, 9530068E07Rik, Paip2, Snx3, Evi5, Wdr1, Ssu72, Sult1c1,
Tcf4, Rab5a, Eif3c, Arhgef28, Sparc, Shroom3, Ormdl3, Txnip, Arhgap21, Mycbp2, Ptma, Cnn3, Ccn2, Cltc, Smad4, Serpine2, Ywhaq, Map1lc3b, Hdlbp, Apod, Gpi1, Ndufv1, Zfp36l1, Cnga2, Tnpo2,
Tubb3-ps1, Jarid2, Cfap20, Cbx4, Gsk3a, Vasp, Pdha1, Ube2e1, Vbp1, Cbfb, Foxo4, Stom, Gm10845, Cadm1, Clu, Prdx6, Ftl1-ps2, Tubb3, Alas1, Cd164, Slc60a1, Aplp2, 1110004F10Rik, Hnrnph1, Ncam1,
LOC674800, Rxrb, Dpf2, Hspa1a, Ap1s1, Lrba, Rap1gds1, Becn1, Eif1, Dpm1, Ctps1, Ltf, Ccndbp1, Lrrn1, Sptbn1, Sult1d1, Ubl3, Hnrnpd, Pip4p2, Prepl, Ube2n, Csnk1a1, Glo1, Ifitm3, Adipor2,
Snrk, Ssx2ip, Ube2l3, Lrrc59, Rnasek, Lcn3, Atp6v0e2, Zwint, Actr2, Lgmn, Cog6, Isca1, Rflnb, Sod1, Slc12a2, Gm11847, Ctnnd2, GM19491, Dnaaf10, Hmgcs1, Dld, Ero1a, Tceal9, Psen2, Mir686,
Ptms, Rbbp7, Tpp1, Dusp1, Atp6v1c1, Spg21, Ccnl2, Dyrk1a, AI503316, Dync1h1, Nqo1, Hif1a, H3f3b, Pptc7, Plat, H3f3a, Mt2, Mmp13, Kif5b, Nptn, Ebf3, Mtpn, Prkar1a, Retreg1, Hnrnpa2b1,
Lcn2, Hbb-b2, U2af2, Slc7a5, Or13j1, Ivns1abp, Llgl1, Tm9sf2, GM20341, Igsf10, Plk3, Zfp871, Hspd1, Rufy3, Acss1, Osbpl1a, Usp48, Fkbp5, Mgst1, Tdg, Hpcal1, Ufd1, Ahi1, Ppp1cb, Psma2,
Phtf2, Tnrc6a, Rnf11, Sumo3, Inpp4a, Tcn2, Rpl37a, Ube2g1, Pcyox1, Aldoa, Ap3d1, Cd63, Ypel3, Hmox1, Pcid2, Fyttd1, Marchf5, Arl2bp, Eif5, Qdpr, Atf5, Ppp3ca, Ckap5, Zmynd11, Atp2a2,
Rbm3, Slc3a2, Chga, Ganab, Igsf8, Ankrd10, Stmn1, Gm5643, Add1, Slc22a2, Cpe, Pcdha12, Pgam1, Csn3, Calb2, Tmx1, Copb2, Atp11a, Mup7, Wsb2, Hsd17b11, Scd2, Prkacb, Plxnb2, Rbx1,
Tcf12, Hprt1, Cyb561, Ahcyl1, Prmt2ip, Pigr, Surf4, Krtap5-1, GM19558, Snx6, Herpud1, Sppl3, Rhoq, Hspa1b, F11r, Ugdh, Nfe2l2, Mup1, Txnrd1, Mxi1, Prr13, Stk40, Adcy3, Marchf6, Mbnl1,
Id4, Nisch, Dazap2, Immt, Ywhah, Ssbp2, Nckap1, Prdx6b, Mapk6, Mdh2, Ppp2r5c, Ubc, Cs, Maged1, 4833439L19Rik, BC026585, Dnm1, App, Rere, Ca6, Oga, Pla2g1b, Golga4, Erdr1x, Gstm1,
Obp1a, Hnrnpdl, Adgrl1, Ebf2, Gsta2, Elmod3, Atp6v0d1, Dcaf12, Rragc, LOC100048884, Hp1bp3, Ddx5, Eid1, Eif3m, Postn, Serpina3n, Gtf2a2, Tmem59, Azin1, Vamp2, Rmnd5a, Bglap3, Stxbp1, Spock1, Gclc,
Epn1, Ptp4a1, Slc12a7, Stx2, Srsf5, Ap1ar, Ghitm, Tmem129, Prnp, Rnf167, Mfge8, Ctsd, Arpc4, Sf3a2, Efna3, Dnajb9, Tspan7, Cdh2, Ubr4, Tsnax, Chtop, Rsrp1, Jtb, Lrrc58, Morf4l1,
Hspe1, Herc1, Hspa8, AI506816, Nomo1, Osbpl5, Vps4a, Sgk1, Dsp, Syt1, Scgb1b27, Eif4a2, Ptprs, Fam76b, Med27, Hnrnpk, Rtn3, Saraf, Serinc3, Scamp1, Laptm4a, Gm4983, Jpt1, Sec11a, Dmbt1,
Sgpl1, Prpf8, Mef2d, Pcolce, Btg1, Fam120a, Vopp1, Hdgf, Pcbp2, H2az1, Sec61a1, Pkp4, Ythdc1, Myo6, Sprr1b, Napa, Ywhag, Ctnnd1, Srsf2, Slc1a4
